Organism: Homo sapiens
Source: Enrichr library LINCS L1000 Chem Pert
Set type: genes differentially expressed after treatment with a drug or compound
Resource: https://clue.io/

Up-regulated or higher (106):
ACAA2, AFF1, ANXA2P1, ARHGEF7, ARL4A, ATF2, ATN1, ATP2B1, ATP2B2, ATRAID, BIN3, CA3, CAPG, CARTPT, CAV2, CCHCR1, CCR9, CDC40, CDKN2A, CFAP68, CHAC1, CNOT4, CRX, CTNNAL1, CYLD,
CYP2A7P1, DDIT4, DDX31, DGCR6L, DICER1, DIPK1A, DKFZP434A062, DUSP22, EDEM3, EI24, ELAVL2, ELK1, ELOVL6, ENC1, ENDOU, ETV2, FBXL6, FBXO24, FOXC2, FSD1, FUBP1, FYN, FZD3, GABRB3, GCLC,
GDF10, GGCX, GNL3L, GYS1, H2BC8, HACL2, HMGA2, HSP90B1, HTR2C, HTR3A, HTR5A, HTRA1, IL16, IL6ST, ITCH, ITGA2B, ITPR1, JAG1, KCNMA1, LHCGR, LOXL1, MAGI1, MLN, MPZL1, MRM2,
MSX1, NFIB, NOSIP, NR1H2, NRG1, PGAM1, PHKA1, PLPBP, PNP, PRPF18, PRR14, PWP1, RAC2, RAD50, RASA1, RTN3, SH3BP5, STXBP1, TBC1D1, TMEM59L, TRIM13, TXNRD1, UBQLN2, UBR7, WASHC3,
YME1L1, ZKSCAN4, ZNF329, ZNF451, ZNF83, ZWINT

Down-regulated or lower (219):
ABAT, ABCC6, ABCC8, ABCD3, ABHD2, ACADL, ACOT13, ACTA1, ACTB, ACTR5, ADAM5, ADCY1, ADGRE3, AJAP1, AKR1C1, ALAD, ALDH7A1, ALOX12, ALOX12B, AMBRA1, AMD1, AMH, ANKHD1, ANKLE2, ANKRD12,
ANKRD27, ANKRD36BP2, ANXA3, ANXA5, AP3D1, AP4S1, APAF1, APOOL, APPBP2, ARHGAP26, ARHGAP35, ARHGDIB, ARHGEF10, ARHGEF40, ARL1, ARMC8, ARMCX5, ARPP19, ARSB, ASB1, ASGR2, ASNS, ASTN1, ATM, ATP5MJ,
ATP6AP2, BACH1, BAD, BBIP1, BCAR3, BCL6, BOP1, BTD, BTN3A1, C11orf71, C2CD2, C7, CADM4, CALML4, CALR, CARMIL1, CASP10, CAT, CAV1, CCNC, CCR10, CD47, CD7, CD84, CD86,
CDC123, CDC14A, CDC16, CDH18, CDHR1, CDK16, CDKL5, CENPA, CES3, CHD7, CHIC2, CHKA, CHRNA4, CHRNG, CIAO3, CIC, CLDN9, CLINT1, CLTA, CLTCL1, CNIH1, CNTLN, CNTNAP1, COA1, COL11A2,
COL4A6, COL5A1, COMT, COX7C, CPA2, CPNE1, CRYBB1, CYP2D6, CYP3A43, DAXX, DBN1, DCAKD, DDR1, DEFB1, DEGS1, DLX4, DNAJC9, DNPH1, DPY19L2P2, EGFR, EIF3M, EIF4EBP1, EIF4G1, ELMO1, ELSPBP1,
ERI2, FAM215A, FERMT2, FGF18, FGFR2, FMO2, FOLH1, FPGS, FRAT1, FRAT2, FUBP1, FUT2, FXYD3, GABRA5, GABRG2, GAS7, GDF2, GFI1B, GJB5, GK, GMIP, GMPR2, GNAS, GNB3, GOLGA7,
GORASP2, GPAA1, GPATCH3, GPLD1, GPM6A, GPR25, GPR37L1, GPX7, GRIA2, GRID2, GRK3, GSTA1, GSTZ1, GTF2A1, GTPBP4, GUCA2B, GUCY1A2, H2AC8, H2AZ2, H2BC5, H3C11, HAMP, HDC, HES1, HNRNPC,
HROB, IFNA2, IKBKE, IL1B, ISL1, ITGB5, JMJD6, KIF14, KIFBP, KNOP1, LAGE3, LSR, MAOB, MROH9, MSH6, MYL9, NENF, NTRK2, OXCT1, PAFAH1B3, PIP4K2B, PPP1R13B, PRUNE1, PSME2, PTPN21,
PTPRC, RITA1, RPN1, SACK1E, SGF29, SLC2A9, SMARCC1, SMYD3, SNCA, SPTAN1, STAT5B, TENT5A, TFDP1, TIMM17B, TRAM2, USP7, UTP25, WASF3, ZC2HC1C

Gene list: CPC018 MCF7 24H-sib 1893-10.0
